Organism: Homo sapiens
Source: Harmonizome dataset CM4AI KOLF21J CRISPRi Gene Perturbation Atlas
Set type: gene perturbation
Association: gene-gene perturbation associations by differential expression of gene A following perturbation of gene B
Measurement: gene expression by RNA-seq

Increased expression (226):
CEACAM16, AZGP1, MUC6, ADRB2, PGM5, GTSF1, FAM186A, GZMM, TLR3, GREM2, SIM2, BPIFC, NELL1, TMEM229A, LGALS7B, KLHL6, MAP1LC3C, MRPL53, CISH, LINC02798, TMC8, LAMB4, PTGER3, KYNU, ZPBP,
SLC22A6, KLK4, MPP2, CCDC68, FOXR1, FAM167B, LCN12, SLC6A2, LRRD1, TXLNB, SPOCK2, RASL10A, OR10A2, PDE6A, HLX, SRL, NTRK2, IGFL2, GJB3, PLIN4, KCNJ9, PAPOLB, OR1A1, SP7, ANKRD34A,
C16orf82, SLC35G5, PTGFR, DGAT2L6, KRT27, SCGB3A1, PEAR1, SLC22A16, SLC22A14, TBC1D3I, YIPF7, BEND2, MGAM, ADGRG7, TCERG1L, PDC, APOBEC3H, PRR20G, HAO2, MISP3, TTLL13, IRF2-DT, H2BK1, LOC124906010, OOSP4B,
GLYATL1B, CFAP299, CBLIF, CPHXL2, OR52E5, ZNF705D, GATA3, DDX60L, CDX1, PCDHA3, IL31RA, HHEX, FPR3, ZNF99, CES1, PTPRH, TFPI, CIMAP2, MS4A5, FAM131C, ABHD15, TACSTD2, LDHAL6A, CKM, CHRD,
CLDN9, SLC22A11, CRX, CDHR5, FADS6, ADGRF5, LST1, VTCN1, KAZALD1, PATE2, GLT6D1, CHI3L1, CHI3L2, LY6G5C, ATP6V0D2, P2RX2, RNF148, CFAP47, IL9R, EPX, RBSN, CTAGE9, ARR3, GJE1, POF1B,
OPRK1, GRIN1, C2orf66, PLET1, NPPA, CD53, TIGIT, ISLR, KIF4B, TMIGD3, ACKR1, CDH17, GPR68, GPR150, LOC105378220, LRRC43, OTP, CSNK2A3, PPP1R27, C10orf105, KLLN, MISP, SFTA2, S100A5, TEX29,
ZNF831, RIIAD1, CLCF1, MAS1, TAS2R42, TAS2R46, HIGD2B, SEL1L2, ZNF648, ASCL1, GSC2, ZC3H11B, ANKRD30B, OR13G1, NOTCH4, ADAD2, LMAN1L, RNF43, SLITRK3, ZSCAN20, PDE3B, SZT2, LYSMD1, KIF27, SLC25A10,
MTMR2, ECT2, LONP1, RIMKLB, EFHC2, KCNN1, ELL3, CSP2, IGF1, LHX1, FBP1, GIPR, CDC25C, CRACD, WDR41, TMEM179, RAB11FIP5, CCN1, SOCS6, KIAA0586, CAAP1, FOXA2, BMP8A, CXCR2, LGR4,
KCNJ8, PVRIG, USP33, FSD1L, REC114, TFF3, TMEM82, IRAK3, NAA16, PI4K2B, FOXO3, PKN2, TMEM234, GON4L, LRBA, TMEM120A, ZBTB41, SPRYD7, EIF4E, SH3BGRL3, OLFML3, HNRNPH2, SPTSSA, IDH1, PPP1R1B,
UCKL1

Decreased expression (105):
- SOX7 (SRY-box transcription factor 7)
- SYBU (syntabulin)
- LIG4 (DNA ligase 4)
- GLIPR1 (GLI pathogenesis related 1)
- AIFM3 (AIF family member 3)
- MRLN (myoregulin)
- CD1D (CD1d molecule)
- RGS11 (regulator of G protein signaling 11)
- C1QTNF6 (C1q and TNF related 6)
- SDR16C5 (short chain dehydrogenase/reductase family 16C member 5)
- GC (GC vitamin D binding protein)
- ANGPTL7 (angiopoietin like 7)
- NLRP1 (NLR family pyrin domain containing 1)
- NOXO1 (NADPH oxidase organizer 1)
- CACNA1I (calcium voltage-gated channel subunit alpha1 I)
- GDA (guanine deaminase)
- GREP1 (glycine rich extracellular protein 1)
- DLX4 (distal-less homeobox 4)
- SOST (sclerostin)
- OR2AT4 (olfactory receptor family 2 subfamily AT member 4)
- R3HDML (R3H domain containing like)
- KLF5 (KLF transcription factor 5)
- NPFFR1 (neuropeptide FF receptor 1)
- NR5A1 (nuclear receptor subfamily 5 group A member 1)
- KLK14 (kallikrein related peptidase 14)
- ETV3L (ETS variant transcription factor 3 like)
- RUMY3 (RUMY family member 3)
- STYXL2 (serine/threonine/tyrosine interacting like 2)
- MUC19 (mucin 19, oligomeric (gene/pseudogene))
- RTL5 (retrotransposon Gag like 5)
- PRPH2 (peripherin 2)
- RSPH10B (radial spoke head 10 homolog B)
- CDH12 (cadherin 12)
- SPATS1 (spermatogenesis associated serine rich 1)
- SDK2 (sidekick cell adhesion molecule 2)
- SV2A (synaptic vesicle glycoprotein 2A)
- LRRC49 (leucine rich repeat containing 49)
- NUDT19 (nudix hydrolase 19)
- RHCE (Rh blood group CcEe antigens)
- HRH3 (histamine receptor H3)
- ZNF324B (zinc finger protein 324B)
- TMEM190 (transmembrane protein 190)
- ACSL6 (acyl-CoA synthetase long chain family member 6)
- PDE6G (phosphodiesterase 6G)
- A4GALT (alpha 1,4-galactosyltransferase (P1PK blood group))
- RPL13 (ribosomal protein L13)
- HSP90AB1 (heat shock protein 90 alpha family class B member 1)
- FSBP (fibrinogen silencer binding protein)
- GSDME (gasdermin E)
- TPRKB (TP53RK binding protein)
- NOS1 (nitric oxide synthase 1)
- DCTD (dCMP deaminase)
- TAF5L (TATA-box binding protein associated factor 5 like)
- ZSCAN26 (zinc finger and SCAN domain containing 26)
- PAFAH1B3 (platelet activating factor acetylhydrolase 1b catalytic subunit 3)
- PVALB (parvalbumin)
- TECPR2 (tectonin beta-propeller repeat containing 2)
- EFNA2 (ephrin A2)
- GPR82 (G protein-coupled receptor 82)
- SYNDIG1L (synapse differentiation inducing 1 like)
- MYT1 (myelin transcription factor 1)
- CFL1 (cofilin 1)
- CCDC74B (coiled-coil domain containing 74B)
- CPEB1 (cytoplasmic polyadenylation element binding protein 1)
- HSPA13 (heat shock protein family A (Hsp70) member 13)
- VSTM2B (V-set and transmembrane domain containing 2B)
- C5 (complement C5)
- ZBTB16 (zinc finger and BTB domain containing 16)
- CST6 (cystatin E/M)
- SPSB1 (splA/ryanodine receptor domain and SOCS box containing 1)
- NTN4 (netrin 4)
- FBL (fibrillarin rRNA 2'-O-methyltransferase)
- UBE2N (ubiquitin conjugating enzyme E2 N)
- SULT1C4 (sulfotransferase family 1C member 4)
- ZNF385B (zinc finger protein 385B)
- TRMO (tRNA methyltransferase O)
- VAMP1 (vesicle associated membrane protein 1)
- BAG1 (BAG cochaperone 1)
- RANBP1 (RAN binding protein 1)
- CTSZ (cathepsin Z)
- ZNF527 (zinc finger protein 527)
- PRIMA1 (proline rich membrane anchor 1)
- TTI1 (TELO2 interacting protein 1)
- TPI1 (triosephosphate isomerase 1)
- PABPN1 (poly(A) binding protein nuclear 1)
- KIF3B (kinesin family member 3B)
- EXOSC3 (exosome component 3)
- RHBDL2 (rhomboid like 2)
- TMEM101 (transmembrane protein 101)
- TMEM117 (transmembrane protein 117)
- DDI2 (DDI proteasomal shuttling factor 2)
- CHST9 (carbohydrate sulfotransferase 9)
- ZNF76 (zinc finger protein 76)
- PEX10 (peroxisomal biogenesis factor 10)
- MBD4 (methyl-CpG binding domain 4, DNA glycosylase)
- SFRP2 (secreted frizzled related protein 2)
- NFKB1 (nuclear factor kappa B subunit 1)
- CRABP2 (cellular retinoic acid binding protein 2)
- MCC (MCC regulator of Wnt signaling pathway)
- PHTF2 (putative homeodomain transcription factor 2)
- DMPK (DM1 protein kinase)
- COPA (coat protein complex I subunit alpha)
- SCAND1 (SCAN domain containing 1)
- EML2 (EMAP like 2)
- FAM219B (family with sequence similarity 219 member B)

Gene set: RORB
RAR-related orphan receptor B. The protein encoded by this gene is a member of the NR1 subfamily of nuclear hormone receptors. It is a DNA-binding protein that can bind as a monomer or as a homodimer to hormone response elements upstream of several genes to enhance the expression of those genes. The encoded protein has been shown to interact with NM23-2, a nucleoside diphosphate kinase involved in organogenesis and differentiation, and to help regulate the expression of some genes involved in circadian rhythm. [provided by RefSeq, Feb 2014] (NCBI Entrez Gene Database, 6096)
